Set: GPR128 knockdown 96h A375
Species: Homo sapiens
Database: Enrichr library L1000 Kinase and GPCR Perturbations
Set type: genes differentially expressed after knockdown, knockout, mutation or overexpression of the named gene
Resource: https://clue.io/

Up-regulated or higher (300):
ABCD4, ABL1, ACOX1, ACTL7B, ADAM10, AGAP2, AGFG2, AGGF1, AGO1, AIMP2, AKAP8, ALOX15, ALX3, ARID3A, ASCL3, ASIC3, ATF6, ATG3, AZI2, BDKRB2, BFAR, BIRC7, C10orf88, C1QTNF1, CCDC92,
CCIN, CCR8, CD209, CDH3, CDK5R1, CEACAM8, CEBPE, CELF3, CEP104, CEP112, CEP164, CES1P1, CFDP1, CHMP3, CHRM4, CIRSR, CLCN1, CLEC16A, CLTCL1, CNPPD1, COLQ, COQ8A, COX4I1, CREBL2, CSNK1G1,
CTSF, CYRIB, DALRD3, DCAF4, DCHS1, DIPK2B, DKK3, DLGAP4, DNAAF1, DNAH17, DNAJA4, DNAJC4, DOCK3, DUSP22, DYRK1B, ECSIT, EEF1AKMT2, EIF3E, EIF4A1, EML1, ENOPH1, ENOX2, EPCIP, EPN2, ETV5,
EXOSC4, EXTL3, FAM182A, FAM20B, FBL, FBXL15, FBXW10B, FGF7, FGFR2, FGFR3, FHIP2B, FIS1, GABRB1, GALK2, GAS8-AS1, GBX1, GCHFR, GK, GLG1, GNA11, GPER1, GPR137, GPR63, GRM1, GRM3,
H2AC4, HAP1, HCG4B, HCN2, HERC1, HEXA, HGC6.3, HIGD2A, HIVEP3, HLX, HOXA5, HOXD1, HS6ST1, HTR7, IFT38, IGKV1-5, IL1B, IL9R, ING4, INTS1, ISG20, ITFG2, ITGA2, KAZN, KCNA10,
KCNC2, KCNJ3, KCNK10, KIAA0509, KIFBP, KIR2DL4, KIR3DS1, KLHL1, KRT75, LAD1, LAMB4, LAMC2, LOC100287590, LOC100507009, MAG, MAGEB3, MAP2K7, MAP3K13, MAP4K5, MAPK7, MCM3AP, MCOLN1, MEAF6, MED31, MMP14,
MR1, MRPL57, MSANTD2, MTERF3, MTF1, MUC13, MUM1, MYCT1, MYO5C, MYO9A, NAA60, NARF, NDST3, NDUFC2, NECAP2, NEUROG3, NHLH2, NME5, NMRK1, NOX1, NPEPL1, NR0B2, NRSN2, OCLM, ODAD2,
OR1E1, OR2H1, OSTM1, OXLD1, P4HTM, PAFAH2, PARN, PAX2, PCDH12, PCDHGA11, PCDHGB6, PCNX2, PDCD6, PDGFB, PDIA3, PEX16, PHACTR2, PHKG2, PIGL, PIK3IP1, PIPOX, PKD1, PLEKHB2, PLIN3, PLSCR2,
PLXNA2, POGLUT1, PPARD, PPIP5K1, PPP1R7, PPP1R9A, PPT1, PRDM2, PRM1, PSG11, PTCD1, PTPN14, PTPRA, PTPRU, QTGAL, RAB15, RAB38, RAI14, RAPGEF1, RGN, RGS12, RIMS2, RIPK4, RNASEL, RNF17,
RNPEPL1, RPA4, RPAIN, RPL13, RPL14, RPS25, RTL8A, SAMD14, SARDH, SART1, SAYSD1, SCGN, SDC2, SEMA3D, SETD3, SIGLEC7, SIPA1L3, SIX5, SLC18A3, SNTG2, SOAT2, SOX9, SPAG8, SPINK4, STIM1,
STN1, SYNE2, TANK, TAS2R16, TBC1D16, TBX2, TDRD12, TF, TGIF2, THBS3, THRA, TMEM212, TMEM74B, TMEM94, TNFRSF10D, TRAPPC13, TRAPPC14, TRAPPC9, TREM2, TRGV5, TRPV4, TSKS, TTC39A, TUT1, TYK2,
UBA2, UCN, UGGT2, VASH2, VAV3, VCX2, VHL, VPREB1, VPS11, VPS33B, VPS41, WDR45, WHR1, WIF1, WNT4, WSCD2, ZBTB17, ZC4H2, ZFTRAF1, ZKSCAN7, ZNF12, ZNF528, ZNF556, ZNF74, ZNF79

Down-regulated or lower (300):
AANAT, AASS, ABHD17B, ACP1, ADAM20, ADAM7, ADAMTS12, ADGRA2, ADH6, AIF1, ALDOAP2, ALPI, ANP32CP, ANXA13, APOBR, APPBP2, AR, ARFGAP2, ARFIP2, ARFRP1, ARHGAP11A, ARIH2, ASMT, ATOH1, ATXN7L1,
AUNIP, AZGP1P1, B4GALT3, BCAP29, BCAS4, BIRC5, BLVRB, BMP10, BMS1, BRD7, BUB1, C5, CA5BP1, CAMK2G, CAPN9, CAT, CBX2, CBX8, CCDC134, CCND3, CCR10, CDCA4, CDH18, CDK16, CELSR1,
CENPM, CENPN, CEP97, CGA, CHD1L, CHD9, CLEC1A, CLEC1B, CLSPN, CNGB3, COTL1, CSTF2, CTNNA2, CTNNA3, CTNNAL1, CUL3, DAG1, DCAF15, DCLRE1B, DDX1, DDX10, DDX23, DDX28, DISC1, DLEU1,
DNM2, DNMT3L, DOCK2, DSCC1, DST, EDA, EEF1E1, EPOR, ERCC6L, ESPL1, EXO1, EXOSC2, FBXO5, FCN2, FEN1, FERRY3, FGF16, FMNL1, FOXD2, FOXN1, FSTL4, FTL, FZD2, G6PC3, GABRB2,
GDAP1, GGA2, GLE1, GNB1, GNL3LP1, GPN3, GPR52, GREB1L, GRHPR, GRM8, GSTM5, GTF2H5, GTF3C2, H2AX, H3-4, HMGN5, HNRNPA3P1, HOXB8, HOXC5, HROB, HS3ST3B1, HSD17B11, HTR3B, IFNA10, IFT25,
IKZF4, IL1RAPL1, INSL4, INTS12, IRF4, ITPR2, JADE2, JMJD6, KCNA2, KCND3, KCNJ10, KDELR2, KIR3DX1, KLHDC8A, KLHL4, KRT37, LCP1, LDHB, LILRA5, LIMD1, LINC03124, LOXL1, LRTM1, MAGEC1, MAGEC3,
MAN1A2, MAP3K9, MAP7D1, MASP1, MCM6, ME1, MED14, MELTF, MIR622, MORC3, MRM1, NAA16, NAB1, NCAPG, NDUFA6, NELL1, NEMP1, NENF, NFE2L2, NOD1, NOL12, NOL8, NOP56, NRF1, NUDT7,
NUP153, OCM2, OR11A1, OR7A10, P2RX2, PALS1, PARD6B, PARP2, PBOV1, PDE6A, PEX3, PGRMC1, PIGA, PIGK, PLA2G2D, PLA2G2E, PLAA, PLD1, PNPO, POLA2, POLR2D, POLR2K, POLR3F, POP1, POU2F3,
PPY2P, PRDM5, PRKAG2, PRKAR2A, PRR5, PRSS21, PSMB8, R3HCC1L, RAB30, RAD51, RDH8, RECQL5, RERE, RFC2, RGSL1, RHBDF2, RIOK2, RNF8, ROBO4, RPL13P5, RPL27, RPL37, RPL9, RPS15A, RPS23,
RPS6KB1, RRP12, RRP8, RTN4, RUNX2, SCAMP2, SCARB1, SCLY, SDHB, SEC24D, SECTM1, SEMA7A, SFMBT1, SIGLEC6, SIGLEC8, SINHCAF, SKA1, SLC14A2, SLC17A1, SLC19A3, SLC1A6, SLC22A2, SLC24A2, SLC35F2, SMYD5,
SNRPB2, SNRPG, SNU13, SOCS3, SORT1, SP140L, SPCS3, SPTLC1, SPX, SRSF7, SUPT20H, SYN3, TAPT1, TAS2R7, TBXT, TEX2, TGFB1, TGFBI, TIMELESS, TK1, TKT, TM9SF1, TMBIM1, TMCO1, TMEM109,
TMEM41B, TMPRSS11E, TNFRSF17, TNK1, TOP3A, TRD, TRIM23, TYMS, UBA5, UBIAD1, ULK4, USP13, VEGFD, WASHC3, WEE1, XPO1, ZBTB44, ZCCHC4, ZNF142, ZNF268, ZNF428, ZNF639, ZNF767P, ZNF814, ZSCAN12
